GPR125 knockdown 96h A375
Homo sapiens, Enrichr library L1000 Kinase and GPCR Perturbations

Set type: genes differentially expressed after knockdown, knockout, mutation or overexpression of the named gene
Resource: https://clue.io/

Up-regulated or higher (300):
ABCA2, ABHD6, ACAA1, ACO2, ADAMTS12, AGGF1, ALOXE3, ALX3, ANKMY1, ANKRD53, APC2, ARHGEF4, ARMC9, ARPIN, ASCL2, ASIC3, ASIC4, ATF5, ATG13, ATP2B3, AVPR1A, AVPR2, B3GALT1, B3GALT5, BCKDK,
BMP4, BRF1, BTC, BTNL3, C22orf46P, C2CD2, C5, C5AR2, CALY, CAMSAP1, CCDC25, CCDC33, CCDC40, CCKAR, CCS, CD2BP2, CDKN2A-AS1, CHD2, CHPF2, CHRNA4, CHST5, CIAO1, CLCN2, CLDN14, CNGB1,
CNNM2, COL11A1, COLQ, COPG1, CPT2, CRACDL, CRHR1, CTAGE11P, CTIF, CTNS, CTSD, CYB561, DDX42, DENND6B, DNAH2, DNAJB2, DNMT3A, DUSP11, EDN1, EFNA4, EIF3F, EIF4G3, EMX1, EPB41L4A-DT, EXOC7,
FAM120C, FAM13C, FAM90A1, FBXL15, FBXL18, FGFR2, FLJ11710, FLJ13224, FN3K, FOXL1, FRMPD4, FSCN2, GDF11, GFOD1, GHSR, GJA9, GLP2R, GNAT1, GOLGA8G, GPC1, GPER1, GPR135, GPR68, GPT, GRIP1,
GRTP1, GTF2F1, GUCY2F, H1-1, H2AP, H2BC3, H4C7, H6PD, HCN2, HES2, HOXB8, HTR4, HTR7P1, IDE, IDUA, IFT38, IFT54, IL25, IMPG1, INPP5E, INSL5, INSL6, INTS3, JPH3, KCNA1,
KCNC1, KCNJ14, KCNK10, KCNK15, KCNQ2, KDM3A, KIF25-AS1, KLHL24, KLHL25, KLHL35, KRT32, KRTAP2-4, LAMB4, LBX1, LILRA5, LOC257152, LOC729164, LPAR2, LRP2BP, LRRC1, LRRN2, MAGIX, MAN1B1, MANBA, MAP2K5,
MAPK11, MAPK4, MEGF8, MGAT3, MINPP1, MIP, MIR622, MMP24, MROH9, MRTFA, MTMR10, MTOR, MUSK, MYH15, MYO7B, NAA10, NAGLU, NAT9, NCDN, NCKIPSD, NEU2, NFKB2, NFKBIL1, NIT1, NOTCH1,
NPAS1, NPHP1, NPY4R, NR5A1, NRXN3, NTN1, NTN3, NUDT18, NVL, OBP2A, OCM2, OPN1SW, OPRK1, OR2F1, OR2J2, OR3A2, OXA1L, P2RX6, P4HTM, PACS1, PAOX, PCDH11Y, PCDHGA11, PCDHGB5, PDE6B,
PEX16, PGPEP1, PHKG2, PLA2R1, PLEKHJ1, POFUT2, POM121L2, PPARA, PPFIBP2, PPOX, PPP1R13B, PRDM9, PRKCG, PSORS1C1, PSPN, PUF60, PVT1, RACK1, RAP1GAP, RBP3, RBPJL, RECQL5, REXO4, RPL34, RPL37,
RPL7, RPL7A, RPS20, RRP12, RXFP3, SCIN, SCN4A, SCNN1D, SCRT1, SEMA3B, SEMA4G, SHANK1, SIGLEC8, SIL1, SKIC2, SLC10A3, SLC19A4P, SLC25A23, SLC25A4, SLC25A42, SLC28A2, SLC2A11, SLC34A1, SLC35A2, SLC38A12,
SLC4A3, SLC50A1, SLC6A2, SMPD1, SNAPC4, SPAM1, SQSTM1, SUGP1, SURF1, SZT2, TECTA, THBS3, TLX3, TM9SF1, TMEM127, TMEM143, TMEM8B, TMEM94, TNIP1, TP53AIP1, TPT1, TRBV10-2, TREH, TRIM10, TRIM62,
TSC1, TSC2, UBXN1, VENTXP1, VPS16, VPS35L, WDR46, WDR55, WNT1, WNT6, ZBTB43, ZFTRAF1, ZNF16, ZNF205-AS1, ZNF221, ZNF222, ZNF224, ZNF235, ZNF408, ZNF446, ZNF688, ZNF79, ZNF80, ZNF821, ZP2

Down-regulated or lower (299):
ACOT9, ADAM20, AFG2B, ANGEL2, ANP32A, ANP32CP, AP3B1, AP4E1, APAF1, APBA1, ARHGEF2, ARK2N, ARPP19, ATF2, ATG3, AURKA, BCL2, BIRC5, BLTP3B, BLVRA, BRCA2, BRS3, BUB1, BUB1B, CBL,
CCNA2, CCND3, CCNF, CDC20, CDC25A, CDC25C, CDC27, CDC5L, CDC6, CDCA3, CDK13, CDX4, CENPA, CENPI, CENPN, CENPO, CEP152, CFAP70, CGGBP1, CHAF1B, CHAT, CHEK1, CHEK2, CNGB3, COQ3,
CPAP, CREB1, CRKL, CTCF, CTNNAL1, CWF19L1, CYLC1, CYP3A43, DCAF17, DCTD, DKFZP434A062, DMC1, DNAJC9, DOT1L, DTNB, DTYMK, DUT, EHMT1, EIF4EBP1, ELK4, ELOVL6, EMC8, EMSY, ENOSF1, EPCAM,
EPM2A, ERCC6L, ERO1A, EXOSC9, FANCA, FASTKD2, FGFR1, FH, FIRRM, FOXRED2, FRMD4B, GART, GEMIN2, GLE1, GLI2, GLUD2, GPN3, GRK2, GRM7, GSPT1, GTSE1, GUF1, H2AX, HAUS5, HDGFL3,
HERC4, HFE, HK1, HLA-DOA, HMGB1, HMGN2, HNRNPA3P1, HRH4, HSF2, HUS1, IDI2-AS1, IGHMBP2, IL17A, INCENP, KCNB2, KCNV2, KIAA0509, KIAA0586, KIF15, KIF20B, KIF2C, KIFC1, KIR2DL1, KLF8, KLHL23,
KRT36, KRT37, KSR1, LARP4B, LGALS13, LIG1, LOC100130331, LPAL2, LRRC37BP1, MAGOH2P, MALT1, MANEA, MAPK8, MBTPS2, MCM10, MCM5, MCM6, MELK, MIA2, MIF, MKI67, MNAT1, MPHOSPH9, MRPS34, MTHFD2L,
MTNR1B, MXD3, NCAPH2, NEIL3, NEU3, NEUROD4, NF2, NFATC1, NPAT, NR6A1, NRF1, NSD1, NSD3, NUP188, NUP205, NUP85, NUP88, NUSAP1, ORC2, PAK1, PAK6, PARP2, PCIF1, PCNA, PDS5A,
PDS5B, PHF2, PHF24, PHGDH, PHTF2, PIAS2, PIK3R4, PKMYT1, PLEKHA2, PLK4, POLA1, POLR2D, POU6F1, PPEF2, PPIE, PPP2R5D, PPP5C, PRDM5, PRIM2, PRKAA1, PRKAG2, PRKCE, PRLR, PSIP1, PSMB2,
PTPN1, PTPN12, PTPRJ, QSER1, RAB11FIP2, RAB28, RACGAP1, RAD54L, RANBP1, RASGRF1, RBM14, RBMS2, RBMY2FP, RDH8, RERE, RFC3, RHEB, RIC3, RIF1, RNASEH2B, RNGTT, RNPS1, RPL23A, RPL32, RPL41,
RPLP0, RPLP1, RPS15A, RPS18, RPS27, SCAND2P, SENP6, SETD2, SF3B3, SKA1, SKP2, SLC25A30, SLC25A40, SLC8A1, SMAD4, SMC2, SMIM8, SMO, SMYD5, SNRPC, SNX6, SP1, SP2, SRRT, ST8SIA3,
STEEP1, STK3, STMN3, STX17, SUV39H2, SYNE2, SYPL1, TADA2A, TAS2R13, TAS2R14, TAS2R7, TBC1D1, TBP, TBR1, TCERG1, TEX15, TEX28, TIMELESS, TLK1, TMPO, TOP3A, TRGV5, TTK, TXLNG, U2AF2,
UBE2A, UBE2C, UBE2I, UBE2L3, UBE2S, UBE3A, USP10, USP14, USP39, USP7, UTY, VDAC1, VPS53, WAPL, WDHD1, WDR76, YIF1B, YY2, ZBTB33, ZBTB44, ZCCHC4, ZFX, ZNF143, ZNF280B
